Organism: Homo sapiens
Source: Harmonizome dataset Carcinogenome Chemical Perturbation Carcinogenicity Signatures
Set type: small molecule perturbation
Association: gene-small molecule perturbation associations by differential expression of gene following small molecule perturbation
Measurement: gene expression by L1000 assay

Increased expression (1000):
CDPF1, H2BC21, NAGK, WIF1, WASHC5, VPS37C, DNAJB2, SLC6A16, B3GAT1, STIMATE, KCNMB4, CRHBP, SRD5A2, FDXR, COLEC10, GFRA4, KIF26B, CLXN, NXPH4, RGL2, PSENEN, PRSS22, DRP2, MXRA5, SLC30A4,
GSTA3, SEMA3E, CARD14, PRH1-TAS2R14, KDM6B, CHAC1, ACOT8, TSGA10, DNAI1, GRIN2A, KATNIP, SHC2, MAGEL2, CFAP46, ABCA1, NDST2, PYHIN1, DENND4A, WNT11, OR2H1, CHKB, PRKRIP1, ATF3, SQOR, UCP1,
CHRM2, CSRNP2, H2AC6, ADAM20, DNAH3, PPOX, C8B, GRN, VPS11, SH2B2, ALLC, PTPRR, KRT12, HAO1, GNA14, TTC17, YIPF3, NOL3, P4HTM, DAPP1, PPP1R9A, UBR7, SOX3, PTPRK, PSORS1C1,
PGLYRP4, H2BC12, FAM131B, MOG, SHFL, PPP2R2D, DNAJC4, PLGLB2, FBLN2, TRNAU1AP, SYN3, LPXN, IL25, CRELD1, LRRC32, RSPH14, OR1E1, VAMP1, DNAI4, IQSEC3, ZRSR2, KCND1, SPEF1, ADARB2, INSL6,
FSTL4, AP1G1, N4BP3, TRIM13, ONECUT1, MAN2C1, STARD5, KMO, CAB39L, BICRA, ACTN3, VIPR1, IPO13, ELMO3, MYH4, OVGP1, FAM174B, SPOCK3, TSNAXIP1, CDH9, TAC3, MRPS18A, ZC3H12A, HOXB1, GNG3,
IL1RAPL2, AICDA, PEX16, SARM1, ZC2HC1A, ADCYAP1, PLEKHM2, MAP3K7CL, GSTT4, MMP24OS, CCRL2, BCL9, RFX3, UPK2, LIN7B, APBB3, KIAA0319, NVL, TSPO2, RNF123, GPR15, CCDC87, STXBP5L, DUSP6, TMEM74B,
ABHD8, LGALS13, OR2S2, IFNAR1, PLEKHF1, CWH43, TMPRSS6, BTG4, MEF2B, GPR162, PLA2R1, SH3TC2, ZC2HC1C, GPR137, SLC8A2, CD37, GRM7, CELSR3, ZBBX, EFNB3, CCDC33, ZNF415, CCL7, ZNF821, CRYGB,
POLM, MYO15A, TMC7, TDRKH, EFCC1, BICDL1, PHAF1, PLA2G2F, FKBP8, NFS1, DNAI2, ADAM29, COLQ, CD86, DNAH6, SNCG, PIK3C2B, SDC4, MYO16, TSPOAP1, VWA5A, MAD2L1BP, UPK3A, SPINT1, VAV1,
VAC14, DNAH17, B3GALT4, KIF1A, PRR36, PRKAA2, GSDMB, SRY, AMIGO2, VCY1B, ASIC2, HTR6, TLL2, TBCEL, CETN1, CHST4, UPK1A, CNGA1, IQSEC2, DTX2, CACNA1F, SPI1, SLC24A4, GDF10, ADAM2,
CYB5R2, ADGB, PACC1, LIMD2, RAB4B, BEAN1, HBP1, ASCL3, ABL2, AKAP5, FRMPD4, RASL11B, AGPAT4, LRRC36, MIER2, GTPBP2, TAS2R13, CNKSR1, ZNF613, G6PC1, LRRTM2, LIN37, ATP6V1G2, ZNF350, PCDHB8,
OR1D2, IL23A, CHD9NB, EMILIN2, GEMIN7, LRRN2, DRC3, EFNA3, PKIA, SPSB1, PLEKHG6, PODNL1, ZNF3, ADGRB2, GABARAP, GNG13, ARL4D, ZNF688, PSMB10, OR10H3, PTPRD, MTNR1A, PLCB3, OR11A1, ST8SIA5,
KCND2, TEX14, OR2F1, MLF2, MMP25, CBX4, CRLF2, MAPK11, CYP2A13, AIPL1, SEC14L5, ZFPM2, ACKR2, INHBC, RRH, CYTH2, SLC2A10, ALOXE3, BET1, CERS4, PEX5L, PILRA, KRTAP5-3, SEMA4A, CFAP69,
VENTX, ANKRD37, SCN3A, SCAND1, PTGIR, OR10J1, CNMD, CDKL3, MSI1, ZGPAT, PTK2B, PKDREJ, CTXND1, A4GNT, PCSK7, CACNG2, SIGLEC9, EPB41L1, KDM8, SPATA6L, ULBP1, DGKA, DNAI7, KRTAP2-3, CLEC4M,
SWAP70, FUT1, DHX16, PSKH1, CALCR, CATSPERB, FICD, ADAM21, EFCAB6, MAGEA9B, PELI1, GABRQ, GPR68, GRM5, SLC2A4, ANXA4, KLRF1, PTK6, MOSPD3, ZNF506, ZKSCAN3, GFM1, OR12D3, SIX6, SLC28A3,
TIMM22, SH2D3C, SLC39A2, CD9, RGS18, IRF5, KCNE2, GIPR, CORT, CLBA1, P2RX4, LPA, CYP2C19, EFS, FHL2, AFF2, MUC16, PDE1B, CAMTA2, PLD2, OR3A3, GEMIN8, PIK3IP1, ABCC8, GPRIN2,
FNDC11, DNAH2, AP1G2, RPRM, OR2C1, CRYGA, NECAP1, WRNIP1, EGF, AGBL2, N4BP1, ZNF446, ZNHIT1, KCNH1, REEP2, ZNHIT2, PARM1, ARHGAP32, LRP1B, OTUB1, SCN9A, STYK1, CCR1, ZBTB3, LGI2,
ZIM2, WNT7A, ITIH4, GPR132, MC4R, SEPTIN4, SLC7A4, PCDHGB5, DOC2B, NR5A1, NEIL1, BMP15, AOC2, TPPP3, ADAM18, FGF12, PRKCD, SCNN1D, CLUL1, KCNB2, ZNF585B, NPBWR2, DNAAF8, BSN, DDO,
FAM90A1, EPHX2, MOSPD1, PLPPR4, GRIK3, ZPBP, PLSCR2, DAGLA, SLC38A7, OPLAH, IL10RA, PRSS50, PLXNB2, OR1E2, HHLA1, ADRA1A, MAP3K12, HPS1, ZFAND3, CYP2C8, CD80, ACAA1, STX1A, ZNF804A, ZNF548,
KCNE1, PSME3IP1, CCDC181, SLC34A1, MYL6, RORC, ZNF701, ANO2, GRAMD1C, FPR3, EXOC6B, CIB1, RNF5, UGT2A1, MMP27, FAU, CACFD1, KHDRBS2, GABARAPL1, SIRT4, OVOL1, ZMIZ1, LOC102725023, NYX, FEZF2,
MARCHF2, CD4, ATP6V0D1, ZMYND10, KIR3DL1, TRAPPC14, WDR73, ANGPT4, GRIN2B, GPR50, SNAPC4, IFNA1, SYNDIG1, CEP41, SIN3B, RNF25, KCNA1, ANGPTL3, RFPL3, CRAT, HECW1, ZNF79, GNG11, CABP5, FOXJ1,
ADH1A, H2BC15, PPIL6, KRT83, HABP2, PRKCE, RABEP2, OSBPL2, OSBP, LY6G6F-LY6G6D, RWDD2A, CYP3A7-CYP3A51P, CYP2F1, PLEKHS1, SPAG6, FBXL7, VPS39, REM1, SLC35E3, RGL4, GABARAPL2, STEEP1, AMHR2, AJAP1, MRAS,
CNTNAP3B, KIR2DS2, HPX, ZNF682, OR1A2, SLC22A2, TBC1D17, SYNPO2, H2AC7, CABYR, TAS2R8, RCVRN, TSBP1, CNTN2, SP140, GML, ZNF671, GPATCH2L, SCN2A, JUP, PREX2, KIR2DS4, NEUROD1, RND2, CACNA1D,
ISYNA1, SLC15A3, WSCD1, UNC13A, FCN2, RHCE, RCBTB2, H2AC19, PRND, CYP2E1, CCL27, NLGN3, BBLN, FGF16, EPN2, RHEX, STX5, CA10, KLK15, AP4M1, OPTN, KDM6A, KERA, NPFFR1, ARMCX4,
PCDHA3, TCP11, PDE6A, OTUD7B, SEMG1, PNLIPRP1, PLA2G4C, ELL3, EFR3B, OPRK1, MAP3K20, ZNG1A, PPP1R16B, SPMAP2, FAAP20, ANKH, OVOL2, LYPD3, NALF1, CNNM2, ENTREP2, FARP2, ENAH, FSHR, ZNF214,
NR2E3, OR2B6, CCDC106, TEX13B, SCN3B, NRXN3, GRIK4, HESX1, LYZL6, CSAG2, GRPR, NR6A1, PCDHA6, B3GNT4, OR1G1, CELA3B, ST7L, ACRV1, TRPC6, QRICH1, TMEM242, R3HDM4, EMC10, HRK, HTR3B,
GCNT4, ENTPD3, NPHP1, TTC21B, CLEC1B, ADTRP, KRTAP1-3, MAIP1, CALB1, IGFBP3, KIF17, THPO, LHX3, MEF2D, AVPR1B, ASB4, MROH7, SPATA17, DIPK2B, RTP4, RHBDF1, AANAT, TNFRSF6B, BAX, CASD1,
TAS2R7, NCF2, PLA2G6, PAMR1, ARHGEF38, NME5, PMFBP1, BDKRB2, PDHA2, TREM2, SPHK2, NOX3, APOL1, IFNW1, TRIM49D2, PCDH17, SLC38A4, CD52, AVPR1A, POM121L2, CPLX3, COLGALT2, ESR2, TMEM265, ACTR8,
RASAL1, KCNS3, PAFAH2, H2BC9, BCORL1, CLEC4E, GK2, BCAS1, MOBP, SCN4A, CRISP2, CFAP45, NOX4, RTL8A, SQSTM1, PTPRU, FOXB1, SPSB3, PPFIBP2, CDKL1, KIR2DL4, ZNF423, SGPP2, CYRIA, SUSD4,
PHC1, SLC5A2, PRAMEF13, NEK11, CTSK, PLCH1, ASIC3, KCNV1, TMEM8B, CD101, C5AR2, TMPRSS5, CTAG2, CNTN6, ELMO2, MUC1, TAAR5, RGS16, TRIM31, USP53, MROH9, OR10H2, TTC9, MAGIX, ABL1,
GJA3, GJA9, GCC2, ARSA, POU2F3, ATP2A3, ALOX5, ADAM11, NPPA, GYS2, TAS2R16, RNF39, KRT33B, ZBTB48, CYP26A1, TGM5, PRDM9, UBA7, KNL1, RBP3, FBXW10B, MAGEC3, RFPL1, SSTR4, NHLH2,
SLC5A5, RLBP1, PSPN, CACNB3, BRINP3, ARID3A, PAOX, MASP1, REL, ST3GAL5, CDC37, TNN, KLF8, CYP4F8, IZUMO4, RNF10, NEU3, ZNF442, BAMBI, ABCF1, TMC5, GJB4, TOLLIP, KCNIP1, FAM204A,
DUSP11, CCR2, UBE2L6, H1-2, EPN3, HBA1, COL19A1, PPP2R2B, SCN10A, OR7A10, P2RX2, GNAT1, CA7, VNN2, HCN4, OR2W1, RND1, BMP2K, CACNA1C, IFT27, FGF14, INSL5, ARID3B, STMN4, JHY,
VAV3, ODAD2, IP6K1, RAB6B, OR2J3, CLDN14, CYSLTR2, SEMA6B, IRF9, CRYBG2, IL33R, HES2, PAX7, RIC3, IL33, MARK2, LRRC49, BTG2, NIT1, ZIC3, KCNJ10, BABAM1, SAGE1, PLAAT2, LOC107987479,
TREM1, IFNA5, H2BC5, FBXO46, SIRT6, DAO, PCDHA9, RHBDL1, ATP4B, CFAP44, TRAFD1, NPY4R2, SLC50A1, SMCP, CFAP68, GUCY2F, GALR1, STAG3, KRTAP9-9, APOL5, RAVER2, MAPK7, SIGLEC6, SLC6A5, LRRTM4,
TEK, NTAN1, CCNP, TRIM49B, SEMA5A, NDOR1, HOXB8, PEX14, HTR1B, LOC100996750, SLC13A4, ZNF235, TSG101, TRPV1, MOGAT3, PDE6D, PACS1, SV2A, DRC4, SSTR2, RPGRIP1, RPS6KA6, OVOL3, IKBKE, SNED1,
IL22, CAMK1G, NXPE4, ACVRL1, IFNA21, ITIH1, KIAA0408, LEFTY1, ADAM30, DOCK3, AKAP4, SHOX, ERBB4, MPIG6B, DKKL1, BTN2A2, ABHD6, PGK2, CD160, ATRNL1, ARHGEF26, ASMT, SRCAP, ZFR2, ACTL6B,
CNKSR2, TTBK2, TMEM94, ZNF674, LRRC23, ZNF80, NDUFAF5, TRADD, ACKR5, TRAF4, FKRP, DPYS, ARHGAP9, MTERF4, AFM, DGKB, STAB2, MYBPC3, PHLDA3, ATP10B, TMEM158, LZTS3, MC5R, ACADSB, BCKDK,
TRIM3, GDPD3, FOXE3, ACTR1B, UNC93A, TULP2, BPGM, GALNT8, PKIG, SLC13A3, PRLH, ASIC4, B3GALT5, IL20RA, TKTL1, FBXO41, LZTR1, CCDC121, ANKRA2, AKAP6, PRKCG, GPLD1, IL21, ANKS1B, KCNJ9,
CLDN17, IER5, MBTD1, P2RY4, H2AP, TEC, LTB, TMEM53, LOC102724652, CAPN11, HERC3, IL5RA, RERGL, ZNF195, SIGLEC7, ALOX15, SCRT1, LSAMP, RELB, SLC22A13, WHRN, COL3A1, GNGT2, ARMCX5-GPRASP2, ZNF514,
TRPV5, CALCOCO1, CCDC81, OMP, HSPBAP1, ZNF507, BPY2B, ZNF208, AMOT, RTL8C, MMP3, SLC20A2, CNPY3-GNMT, ADCY10, DEFB126, MCF2L2, WDTC1, NXPH3, DNAJC17, RAB15, FGA, SPAG7, GHRH, GTF2B, PDE12

Decreased expression (357):
MSMO1, KIF14, CCNA2, CDC20, DCK, TOP2A, CCNB2, CDK1, MELK, TTK, KIF20A, MAD2L1, PCNA, HMMR, ASPM, DEPDC1, DLGAP5, POLE2, STMN1, DTL, NUSAP1, PRC1, GINS2, PUF60, BIRC5,
EXO1, CENPU, MCM6, CDC25B, MCM10, CDKN3, ANXA3, NCAPG2, PBK, RACGAP1, KIF4A, HMGB2, TPX2, PARP1, CEP55, CENPA, KIF11, PSMG1, KIF23, EZH2, HJURP, HPRT1, CDC45, CD58, ABCE1,
ELOVL6, SPC25, SMC4, TMEM38B, CENPN, ATAD2, HSPA1A, USP1, NEK2, CKAP2, BLMH, TRIP13, UBE2C, TMX1, MCM5, HDAC2, PLK1, ECT2, PSMD10, AGPAT5, KIF18A, RRM2, TACC3, SHCBP1, TMPO,
PTTG1, NDC1, LBR, MKI67, ZWINT, FAM216A, CDCA3, MYC, H2AZ1, VRK1, CKS2, DBF4, FANCI, MPZL1, MTHFD1, G3BP1, RFC3, SCML1, GPSM2, SPDL1, HACD3, LMNB1, CDCA8, CDK4, KPNA2,
INSIG1, UCK2, AURKA, SPAG5, NEIL3, CDC6, ANP32E, UGGT1, COQ2, PSRC1, NAA15, NDC80, SEH1L, HMGB3, SUPT16H, POLA1, CHEK1, DNAJC9, FBXO5, CENPM, IDI1, PARP2, ZWILCH, CHPT1, FEN1,
SNRPA, TIPIN, RAB33B, CDK2, PRPF4, NSMAF, HACD2, ALG9, AGO2, PCLAF, FDFT1, DONSON, AFG3L2, SEC23A, RBBP8, NPR2, PPP2R5E, NCAPG, KIF15, NOLC1, DNM1L, BARD1, MCM3, DHFR, MRPS2,
COASY, RSAD1, SACS, RMI1, ERCC6L, BICD2, PDSS1, MAK16, CCNB1, DHCR7, CDC25C, PIMREG, UGCG, FOXM1, FIRRM, DDIT4, PTDSS1, NPM1, EPRS1, HNRNPF, HSPD1, MCM7, VANGL1, ALG6, ASF1B,
SH3D19, KIF18B, RBM14-RBM4, CENPI, UCHL5, SRSF2, PPID, LDHB, NME4, ENOPH1, XPO1, AKT1, OIP5, JPT1, PTGES3, GCSH, GPHN, NUP205, CHAF1B, POLA2, SCRN1, DHTKD1, TUBA1B, ANP32B, SCML2,
UTP20, SUV39H1, TIMM9, ARL6IP1, IARS1, CRLF3, YWHAH, INTS13, MRPL12, TMEM267, DARS2, HNRNPA2B1, ZMYND11, CD320, NCAPH, HEATR1, RRM1, APPL1, NHP2, EMC8, ZDHHC6, HMGCS1, TLCD3A, NETO2, TMEM33,
BAHCC1, LANCL2, RBFA, NSDHL, TK1, RPA3, DSN1, NOL8, ORC6, WDR12, BOP1, PMPCA, ASF1A, SUMF2, SRSF3, FOXJ3, NUP133, GGH, FKBP5, ZBTB24, ANO10, FKBP14, SIGMAR1, TSPAN3, ALDH18A1,
CSE1L, ADRB2, SIAH2, MTHFD2, MRPL3, SLC25A40, PALS1, CNNM3, PPM1H, MICA, NHERF1, SYNCRIP, TIMM13, PHC2, FBXL4, NFIL3, SNX24, EXOSC8, HMGCR, RUVBL2, PFKP, CPAP, IPO5, GINS1, STOML2,
RAN, TUBA1C, TAF9B, STUB1, SEMA4D, ERLIN1, ELAVL1, DEXI, ECHDC1, CHRNA5, GUF1, CDC123, DCP2, GTSE1, NMD3, DLAT, HADH, LAS1L, PRKDC, HSPA4L, DPY19L1, HMGB1, COMMD3-BMI1, STIL, TRIM28,
PCDHB11, GRSF1, NIP7, DAG1, NUP93, KPNA3, AP1AR, ADI1, SET, CCNB1IP1, CYP51A1, EXOC5, PAXIP1, SLC27A5, PARPBP, UBE2S, UNG, CDK5RAP2, RBBP7, IRX4, HNRNPDL, REV3L, TOM1L1, KCTD3, DHX29,
RAP1GDS1, NOC3L, FLT3, LTF, STOM, PGM1, SNRPE, TMEM185B, IBTK, DKC1, CBX3, B4GAT1, NUS1, SMYD2, CBX1, RBBP4, ASDURF, PRMT5, PDIA5, GCNT1, LRRC59, NR1D2, CDC23, ACE2, CTPS1,
DDX46, PLK4, TGFBR2, RFC4, SERPINH1, SCD, AIMP1

Gene list: CRCGN015_MCF10A_48H:C19
mitoxantrone 10.0 um perturbation at 48 h in MCF10A (Carcinogenome)
